RAB15
Homo sapiens, Harmonizome dataset CM4AI KOLF21J CRISPRi Gene Perturbation Atlas

RAB15, member RAS oncogene family.  (NCBI Entrez Gene Database, 376267)

Set type: gene perturbation
Association: gene-gene perturbation associations by differential expression of gene A following perturbation of gene B
Measurement: gene expression by RNA-seq

Increased expression (218):
SDSL OIT3 MPP4 ETV2 GATA4 LGALS2 LGALS4 PRDM16 TRPA1 FAM186A MC1R OXT PTK6 HBB HBZ ZNF575 CCDC92 CYP3A4 ABCA8 OR52E5 BDKRB1 ADAM20 OR2T8 AADACL4 PGM5
MMP12 IL33 POPDC2 ASCL2 MAGEC3 C20orf202 ISLR2 SLC2A5 TWIST1 MASP1 PRSS21 BTBD16 PANO1 LRRC10B PTGER4 C3orf22 HES7 TBX22 RAX UGT1A9 MUC6 ZNF98 PPBP CELF6 OR52A5
TMEM212 HRH4 CARD18 PDE6A TMEM225 INHBC CD274 SPANXB1 SOX18 NCF1 OR10A2 TRPV5 PTGFR ANKRD34C ANXA10 CYP2F1 MFAP4 TNFSF18 MAP1LC3C SVEP1 RSPO1 XCL2 CD300A SLFN14 HBA1
ELAVL4 TKTL1 RAET1L FOLR1 ITGAL KCNV1 SAMD5 TTC16 CATIP EMILIN1 ANKS4B OR9H1 KISS1 TEKT2 IL1A CCL17 LMOD2 NUPR1 SCGB1D4 CLEC4C HTR1E TREH OCM ITGB3 PTHLH
ITGAD LRRC24 GJC2 CIRSR ZNF831 OTP TSPAN19 HMGB4 QRFP SPEGNB RPS21-DT AKR7A3 OR5B2 LYZ PRSS38 VAV1 TMEM238L WFDC6 MYMK SCML4 TRIM29 TMIGD3 C9orf50 TECRL NUTM2B
CARNS1 PHF24 MLC1 RERGL COL22A1 ROPN1B ITPKA CD300LF MYH6 FOXP3 STMN4 TTC36 HSPB9 H2BC1 TGM6 AQP4 LHFPL7 BTNL3 MEIOSIN EFCAB9 CST7 GARIN6 GABRB1 OR56A3 HBE1
GAGE10 CHCT1 MYF6 TP53AIP1 CIROP SERPIND1 VXN SVBP C11orf96 PCDHGB5 KLHDC9 KCND3 MRPS7 ASL AEN DHX34 FYRD1 ZC3H4 LRRC59 THAP7 GRIP1 TLE6 B3GNT9 FHL2 DYSF
KCNQ2 NQO1 HMGN2 PAFAH1B2 SCNN1A VPS13D TONSL ANXA9 DHRS3 LYSMD3 CCDC9 RFC3 SLC46A1 DCST2 TUT1 MMP21 ROR2 PCDHA6 ZNF326 ZNF586 CCT5 ESD PTPN1 SUPT16H SLC9C1
ASB2 CCNQ RBBP8 RHOF IKZF4 RTL8A CERS2 CCDC85A IMMP2L CORO7 GEN1 ZBTB24 NEU3 GDF5 SAPCD1 TPM1 TOX4 SYNJ1

Decreased expression (107):
C19orf47 TMEM196 ACP7 EMILIN3 NECAB2 RHBDD1 PDZD7 BHMT EPC2 CCDC110 TRMT10B ICAM5 NFE2 HIPK4 TMEM9 ZNF534 NR1I3 RAMP3 SLC22A6 SLC22A9 ACOT1 TMPRSS11D SPINK6 TMEM176A C6orf58
GJB5 FETUB SLITRK1 RTBDN GABRR2 LDB3 CDK20 LIME1 PCDH12 CCDC163 TPPP2 GDPD3 DEUP1 RASA4 MEPE IMPG1 CXCR4 BHLHA15 DLK2 UBE2QL1 GNA15 DYDC1 LYSMD2 MPC1 SEMA3B
UBR1 PDGFB PUM1 SRRM5 COPS7A IFT172 BTD CHD3 CENPB MRPS34 WDR20 GPATCH1 COL16A1 SFN CTCF C4orf50 HBEGF ABI3BP ZBTB43 SMCO2 ABCA2 TBC1D14 ALG11 UBOX5 TUBG2
PRSS35 SLC19A2 UFL1 GARIN2 DCP1B ABCA1 CFAP68 MLH1 PIGW PUSL1 TMEM154 PCDHA13 NPIPB11 CYLD ELOVL5 COG1 FGFR3 MAPK1 EIF4E2 ZNF10 HBQ1 MLLT1 CPNE4 SPIN3 OBI1
WIF1 MAP2K5 ZNF721 HABP4 TMEM232 ZNF235 METTL17
